# Respiratory Transplantation Expandable Sox9 GSE86247 1

Organism: Homo sapiens
Source: Enrichr library RNAseq Automatic GEO Signatures Human
Set type: genes differentially expressed between conditions of a GEO RNA-seq study

Up-regulated or higher (250):
PACRG, ODAD4, PROM1, PLEKHB1, VNN2, HYDIN, ECRG4, CH507-396I9.3, CD2, CYP1A1, WFDC6, CHN2, CFAP65, ALDH1A1, AP000275.65, RSPH1, ECT2L, HLA-DRB4, NELL2, ROPN1B, AK7, SRD5A2, LRRC46, CES1, C1orf87,
STOML3, GZMB, IFNG, TMEM232, FHAD1, DNAH7, ITGA4, SNTN, ANKRD66, AK8, ARMH1, DYNLT5, BBOF1, RIBC1, TNNT3, MYCT1, PLEKHS1, MX1, ROPN1L, ZNF683, TSPAN19, TEX26, CHL1, DNAI2, SAXO4,
PCDH20, ERICH5, GPR162, SAXO2, SNCAIP, TEKT1, CRISP2, RP11-766F14.2, DNAH6, CLEC1B, CFAP221, NR4A1, C22orf15, CDHR4, MYB, ENKUR, LDLRAD1, RETREG1, TTC29, RP11-307N16.6, ITM2A, DYDC1, CFAP77, CIBAR2, VWA3B,
DRC1, MAP3K19, DYDC2, WDR38, CTD-2369P2.12, RSPH14, FAM216B, ENPP5, BMP3, LEKR1, CYP4B1, DTHD1, FAM184A, GAS2L2, CD8B, DRC3, HLA-DRB3, MARCHF10, LRRC10B, CCDC178, DYNLRB2, DCDC2, RGS7BP, PIERCE1, CCDC170,
BPIFB1, CDK20, FAM81B, TEKT2, KIAA0319, AKAP14, CFAP95, CAPN9, CYP26A1, TPSB2, LRGUK, SPAG6, ERICH3, IFI44L, C6orf118, AQP4, TRAT1, ICOS, CHST9, SAMSN1, SELENBP1, FOS, EFHB, TMEM190, CLCNKB,
CXCR3, MROH9, DNAI1, DNAAF11, DRC10, RSPH9, RSPH4A, PTPRT, HHLA2, TECRP1, CFAP57, DNAAF8, UBXN10, CIMIP1, ADH1C, PZP, CIMAP3, POU2AF3, OSCP1, TEKT3, CAPS, C7orf57, ZMYND12, MORN5, C1orf141,
BST2, ODAD3, SERPINI2, CLU, UGT1A10, DNAAF1, PCDH17, TPSAB1, HOATZ, PRUNE2, CFAP91, ODAD2, CFAP206, GSTA1, SCGB2A1, CCL15-CCL14, DPP10, FMO2, DRC7, APOBEC4, OR7E47P, GBP1, EGFEM1P, ZNF474, DRC2,
CFAP61, GSTA3, C11orf97, ZBBX, SERPING1, CCDC60, DNAAF6, ANKFN1, CFAP90, SPATS1, CIMIP6, TTLL9, CABCOCO1, CCR5, CFAP43, MS4A8, THEMIS, TPPP3, STAP1, SPOCK3, KLHL6, GSTA2, FOXJ1, DEUP1, PRF1,
RP11-603J24.9, AGR3, SFTA3, HABP2, PPP1R15A, CNTN3, ADH7, CFAP107, DDO, RP11-16E23.4, DNAH12, CAPSL, CFAP47, WDR49, CIMIP2C, CFAP58, LTF, GNA14, SPMIP6, RP11-2H8.4, C6, RP11-720N19.1, CFAP161, CNGA4, ODAD1,
CATSPERD, CFAP126, NME9, CXCL9, SLC40A1, BSCL2, H2AC18, WDR93, PLCH1, CCDC89, CD38, DNAI7, LOC102723475, FGF14, TOX, ARMC3, SIRPG, ADGRF5, ZMYND10, CCR7, AP000322.53, TUBA4B, FAM181A, KLHL32, ALDH3A1

Down-regulated or lower (250):
SH2D5, MYPOP, ITGA3, CEP170B, RP11-313E4.1, RP4-803A2.1, RPL23AP42, AF131215.1, KMT2D, H1-10, TEAD2, RPS17P2, INPP5A, CITED4, CSTA, EFNB1, LENG8, NTSR1, PPP1R14B, APCDD1L, FOXL1, CAMK2N1, RP11-389O22.4, CANT1, NT5DC2,
GADD45GIP1, TMUB1, B4GALNT4, ANKRD13B, LAMP1, ZBTB7B, MN1, SACK1H, AC068137.13, AC006445.6, SF3A2, MTA1, SLC9A5, RPL37A, RPSAP28, LAMC2, KLC2, MGAT4B, ZBTB45, RPS2, SEMA3F, PLXNB3, TTLL11, RPS12, KRT5,
EEF2, KRT14, CORO6, PRR12, LAMA3, YWHAG, U2AF2, TP63, RAC3, MPRIP, CTD-2061E19.1, EEF1A1P27, AHNAK, MXRA8, MICALL1, RPS28P7, MT2A, MAP7D1, AC108039.1, ABHD16B, PROM2, SNRNP70, HDAC10, LRFN3, TWIST2,
SPINDOC, DSC3, KHSRP, YDJC, DEXI, EHD2, FBN2, AC113404.1, RP11-388B24.4, RPL4P3, RP11-543E8.2, PLEC, NICOL1, ANKRD52, ZNF777, CRCT1, CDH24, SFN, NOTCH1, NIBAN2, RP11-307I14.2, RPL17, RPL7P11, ZDHHC8, JAG2,
ATN1, PKP1, FJX1, NACC1, AC104076.2, ZNF219, RPL18P13, BCAM, LLGL1, ZNF787, SFRP1, GCSHP5, ZNF488, RPS4XP6, RAP1BP1, PTBP1, METRN, PHLDA2, EVC, ATXN2L, RP11-369G6.2, SHANK3, AEBP1, MZT2B, ZBTB45P2,
RPS15AP25, FSCN1, PLCB3, FAT2, PRSS3, POLR2A, ABHD17A, RPS2P5, ITGB4, CBX2, NRGN, GPR153, RPS17, THSD1, CH17-431G21.1, HMGA2, CD151, GOLGA7B, LTBP1, IGSF3, SYDE1, MDFI, CALM3, EML3, ZBTB45P1,
CALD1, RPL10L, CADM4, IVL, REXO1, BCL9L, CLMB, SBSN, RP1-182O16.1, FERMT1, ANTKMT, PLCH2, CHD3, DLK1, ALOXE3, ELFN2, AGRN, COL7A1, CTC-260E6.2, ADAMTS15, FBXL19, SMTN, EIF3CL, NBEAL2, DDI2,
RP11-759L5.2, TNFRSF6B, EEF1A1P12, CTC-398G3.2, RPS6KA4, MTSS2, RPS29, MEX3D, TNFRSF1A, RP11-92C4.4, RPL38, GSK3A, CCDC106, RPL24P4, EHBP1L1, CICP14, RP11-481K9.4, MAMDC4, PPP1R3C, CAV1, PRRC2A, RPL29P24, GAPDHP65, RPS28, FOXP4,
RPL30, LAMC1, FAT1, C9orf40, UQCRFS1P1, ARTN, RPS23P7, LAMA5, CTU1, SRRM2, RP11-438J1.1, ZC3H7B, AP1S1, KIRREL1, GPR176, IER5L, ITGA6, LAMB1, ANAPC2, DAZAP1, RP5-837J1.1, CBARP, TMEM160, PITPNM2, FLNA,
FSTL3, RPL39, RPS21, SBF1, TMED7-TICAM2, UBALD1, HMGA1, DNLZ, INF2, ACAP3, MMP14, SBNO2, COMTD1, PPDPF, FASN, AC005943.2, KREMEN2, CENPB, CARM1, CELSR2, KRT75, RPS24, SH3GL1, PDF, SEPTIN9

Study: GSE86247
